# Mouse kidney 6 months vs 14 months GSE15129 aging:318

Organism: Mus musculus
Source: Enrichr library Aging Perturbations from GEO
Set type: genes differentially expressed between older and younger samples
Resource: http://www.ncbi.nlm.nih.gov/geo/

Up-regulated or higher (352):
1200015M12Rik, 3930401B19Rik, Abcc3, Abcc4, Abhd14b, Acaa1a, Acaa1b, Acadl, Acadm, Acadvl, Aco2, Acot1, Acox1, Actb, Actr3, Acy3, Adipoq, AI605517, Akr1b1, Aldh1a1, Aldoa, Amfr, Apoe, Arf1, Arhgdib,
Arpc2, Atp11a, Atp1a1, Atp5pd, Atp6v0c, AW112010, AY036118, B2m, BC094435, Bex1, Bicc1, Bkgd, Bnip3, Btg1, C3, Ca3, Calm1, Calml4, Calr, Camk2n1, Cat, Ccl19, Cd24a, Cd52, Cd74,
Cdh1, Cdhr5, Cdkl1, Cfd, Chchd10, Chordc1, Cidea, Cited2, Clcn3, Cldn12, Clta, Clu, Cox5a, Cox8b, Cryab, Cs, Csad, Csde1, Csrp2, Cst3, Ctbp1, Ctss, Ctsz, Cyp2e1, Cyp4a10,
Cyp4a12a, Cyp4a14, Cyp4a31, Cyp4b1, Ddx17, Ddx3x, Dgat2, Dnaja1, Dnajb9, Dusp6, Dynll1, E430024C06RIK, Ech1, Eci1, Eef1b2, Eef1g, Efhd1, Ehhadh, Ei24, Eif1, Eif3f, Eif3i, Elovl5, Ero1a, Evi5,
Fabp4, Fam107a, Fam81a, Fasn, Fnta, G6pc1, Gclc, Gclm, Gk, Gm10268, Gm10269, Gm12191, Gm13363, Gm16409, GM19558, Gm19579, Gm3150, GM3601, Gm6788, Gng5, Gns, Gpi1, Grina, Grsf1, Gstp1,
H2-Aa, H2-Eb1, H2-T23, H2ac23, H3f5, Hadha, Hadhb, Hdc, Hectd1, Hexb, Higd1c, Hmgcs2, Hmgn1, Hnrnpu, Hpn, Hsd17b4, Hsp90aa1, Hsp90ab1, Hsp90b1, Hspa1a, Hspa1b, Hspa5, Hspa8, Hspb1, Hsph1,
Id2, Idh1, Igf2, Igh-VJ558, Ighg, Ighg1, Ighg2b, Igkv12-46, Igkv6-23, Igkv8-30, Iglc2, Iglc3, Itga6, Itm2b, Jchain, Kcnk1, Klk1, Laptm4b, Ldhd, LOC100044627, LOC100048552, LOC630855, Lrrc58, Ly6a, Ly6e,
Lyz1, Lyz2, Manf, Mdh2, Mdk, Mela, Mgll, Mknk2, Mpc2, Mrps6, Naca, Napsa, Nat8, Nceh1, Nckap1, Ndufa1, Ndufa6, Ndufa7, Ndufb11, Ndufs2, Nfkbia, Nme1, Nuak2, Nudt19, Nupr1,
Oaz1, Oplah, P4hb, Pabpc1, Pcbp1, Pcbp2, Pde3b, Pdk4, Phb2, Picalm, Pkm, Plekhb1, Pls3, Plscr2, Ppp2r1a, Prnp, Prpf8, Psmc3, Ptges3, Ptma, Ptp4a2, Ptprc, Ptprf, Pum1, Tns1,
Rab6a, Rabac1, Rack1, Rbbp7, Retsat, Rexo2, Rheb, Rhob, Rnaset2a, Rnf145, Rnf181, Romo1, Rpl10, Rpl10a, Rpl12, Rpl13, Rpl13a, Rpl14, Rpl14-ps1, Rpl17-ps9, Rpl18, Rpl18a, Rpl19, Rpl22, Rpl23,
Rpl26, Rpl27, Rpl27a, Rpl28, Rpl3, Rpl31-ps12, Rpl31-ps17, Rpl32, Rpl34, Rpl35, Rpl35a, Rpl36, Rpl36a, Rpl37a, Rpl37rt, Rpl38, Rpl39, Rpl7, Rpl7a, Rplp0, Rplp2, Rps10, Rps11, Rps12, Rps13,
Rps15, Rps16-ps2, Rps18, Rps18-ps6, Rps20, Rps21, Rps24, Rps26, Rps27a, Rps27rt, Rps28, Rps29, Rps3a1, Rps4x, Rps6-ps4, Rps8, S100a11, S100a6, Sat1, Sdhc, Selenos, Serpina1a, Serpina1f, Sfxn1, Shisa5,
Slc12a3, Slc17a1, Slc22a13, Slc22a7, Slc25a20, Slc25a30, Slc27a2, Slc5a10, Slc5a3, Slc60a2-ps1, Slc6a18, Slc7a12, Slco1a6, Snhg8, Snrpe, Spint2, Srgn, Srrm2, Stmp1, Suclg2, Sult1d1, Taldo1, Tcp1, Tfb2m, Tgtp1,
Tma7, Tmbim6, Tmem37, Tmsb10, Tmsb4x, Tmt1b, Tomm6, Trav9d-3, Tuba1b, Txnip, Ubc, Ube2v1, Ubl3, Ucp1, Umod, Vcp, Vim, Vnn1, Wfdc15b, Wfdc2, Wnk1, Wnk4, Xbp1, Xist, Ywhae,
Ywhaq, Zfp36l1

Down-regulated or lower (248):
Acat2 Selenbp1 Hint1 Zmpste24 Atp5pf Phyh Hacl1 Lamp2 Fmo1 Acsm1 Rplp1 Tmx1 Gatd3a Inmt Tmem174 Spp2 F13b Rpl22l1 Gpx4 Ndufs1 Cox7c Kcnj16 Cox6c Gsta2 Hadh
Gstz1 Pepd Akr7a5 Pkd2 Lrrc19 Slc3a2 Cideb Dab2 Slc25a5 Uqcrfs1 Dnajc7 LOC100504949 Msra Cks2 Gpx3 Slc5a2 Ca2 Cox6a1 Apom Mgst3 Apoo Eif4a2 Hebp1 Rab18 Pgk1
Qdpr Laptm4a Atp5pb Slc6a19 Mfsd1 Cyc1 Atp5f1d Uqcrb Cox7a2 Polr2k Lrp2 Fxyd4 Ubb-ps Klk1b9 Dhrs4 Rpl8 Fbp1 Tcn2 Hpd Ghitm Ndufc1 Bsg Ttr Atp6ap2 Srsf5
Cox8a Pdzk1ip1 Kl Micos13 Selenop Atp5mj Bpnt1 Cyba Ugt3a2 Rpl41 Cldn10 Vamp8 Ren1 Slc22a22 Slc13a1 Aqp1 Cox4i1 Chchd2 Gcsh Dnajc12 Malat1 Ascc1 Fbln5 H2bc22 Nox4
Akr1a1 Cmbl Dbp Fxyd2 Slc7a9 Acads Cyb5b Acat1 Cyp2d26 Mpc1 Grhpr Akr1c21 Sgk2 Acsm2 Uba52 Pcbd1 Rps7 Dbi Calb1 Ethe1 Glud1 Slc37a4 Slc17a3 Apeh Rps23
Tpt1 Gm12481 Pdia3 Sult1c2 Gpx1 Gm5805 Cryl1 Rps14 Aldh4a1 BC031181 Keg1 Gm4076 Lgmn Smdt1 Ttc36 Enpp5 Gm2710 Gsta1 Glyat Mt1 Egf Slc67a1 Ppa2 Slc34a3 Enpep
Slc6a20b Msrb1 Cox6b1 Atp5mc3 Slc34a1 Fth1 Gas2 Aadac Hbb-b1 Nat8f1 Arl3 Lactb2 Park7 Gm16374 Ass1 Atp5mc1 Slc6a8 Mlf2 Pah Eef1a1 Tinag Scp2 Mt2 Slc5a12 Cdh16
Tuba4a Gatm Cd81 Gapdh Hsd3b4 Swi5 Miox Tmem176b Eif5a Errfi1 Dnase1 Lyplal1 Ldhb Tmem106a Tkt Slc25a4 Bckdha Cubn Atp5f1c Cndp2 Ftl2-ps Ugt2b38 Ftl1 Slc47a1 Sephs2
Aadat Mrpl12 Stard10 Slc22a1 Gc Smpdl3a Coxfa4 Tmem256 Prss8 Spp1 Vdac1 Dpep1 Ugt1a10 Atp5f1e S100g Aldob C1qbp Kap Ppia Alpl Aspa Slc7a7 Echs1 Folr1 Ggt1
Cryz Atp5mk Bhmt Gabarapl1 Cela1 Prdx5 Ephx2 Oaz1-ps Spink1 Nme2 Gm10221 Asl Rnase4 Sdhd Slc2a2 Bdh1 Dcxr Hao2 Uqcr10 Ndufa13 Psap Slc4a4 Npl

Study: GSE15129
